Gene set: Rimonabant (Hydrochloride)_NCI-H596
Species: Homo sapiens
Database: Harmonizome dataset Tahoe Therapeutics Tahoe 100M Perturbation Atlas
Description: Rimonabant (Hydrochloride) perturbation in NCI-H596 cell line (Tahoe Therapeutics)
Set type: drug perturbation
Association: gene-drug perturbation associations by differential expression of gene following drug perturbation
Measurement: gene expression by RNA-seq

Increased expression (75):
CD55, VIM, ROBO2, PYGL, COL5A2, SEMA3A, GBE1, P4HA1, KMT2E, NLGN1, GAPDH, IGFBP5, EFNA5, SETD5, ASPH, OGA, EEF2, ERO1A, MYOF, SLC38A2, PDE4D, LDHA, MGAT5, RBM39, PSD3,
LUC7L3, BASP1, NFAT5, TMSB10, PM20D1, NAMPT, MXI1, RAB3GAP1, RAB7A, SOD2, PDE8A, FLNB, NUMB, FTL, TRIO, SPTBN1, CTNNA1, GRB10, HELZ, HOOK2, TMTC2, DSCAM, RACK1, STC1, KANSL1,
TBC1D22A, DNAJC3, GOLGA4, KCNMA1, AVL9, EGFR, HDLBP, GLG1, ELL2, CAMTA1, ANKIB1, HSP90AA1, TXNRD1, GCLC, FBXO42, GPRC5A, MYO1E, TCF7L2, HSP90AB1, KDM6A, LRRFIP1, ARGLU1, SPAG9, OXSR1, RPS6

Decreased expression (73):
RPS16, HSPA5, RBM25, ITGA6, RPLP1, ARHGEF12, SNX9, HMGA2, LAMA4, ZBTB20, ATP11A, PEG10, NAV2, EIF1, LMO7, PTMA, RPS8, GMDS, AGAP1, SRRM2, MYCBP2, RPL26, JMJD1C, CALM2, FNDC3A,
GOLGB1, BBX, RABGEF1, KHDRBS1, EXT1, ANKRD17, ARRDC3, CXCL8, WASF2, STAG2, ARID4B, NALF1, HNRNPA2B1, ANXA2, SMURF1, NKD1, MAML2, PTK2, PPFIBP1, HSP90B1, CDC42BPA, ATXN1, EZR, ERBIN, ZSWIM6,
FNDC3B, ERRFI1, NDRG1, CEMIP, HERC4, MAP4, ATRX, PRKCA, CARD16, PDE10A, MACF1, USP9X, PGK1, RPLP2, RBPJ, EPN2, P4HB, PABPC1, FTH1, HNRNPC, FN1, BIRC6, DST
